BRD-U41416256_THZ-2-98-01_HEPG2_24_h_0.04_um
Homo sapiens, Harmonizome dataset LINCS L1000 CMAP Signatures of Differentially Expressed Genes for Small Molecules

Set type: small molecule perturbation
Association: gene-small molecule associations by differential expression of gene following small molecule perturbation
Measurement: gene expression by L1000 assay

Increased expression (56):
1060P11.3 ACTG2 ADAMTS1 ADRB2 AMIGO2 ARHGAP6 BCL6 CCND2 CD163 CLEC7A CTSZ CYP1B1 DNM1L EDEM1 EFNB2 EGFR F13A1 FCN1 GREB1 GRIA2 GULP1 HERC6 IGFBP2 IKBKB ISG15
LSM5 LXN MAF MAPK1IP1L MKNK1 MX1 MYH11 OLFM4 PLA2G2A PLAT PLBD1 PLCB3 PNMA8A PTGIS PXDN S100A12 S100A8 S100A9 SFRP1 SFRP4 SLC25A37 SPON2 TBX2 TBX3 TCN1
TFF1 TRIB2 TXNIP VSIG4 XPNPEP1 ZCCHC24

Decreased expression (27):
- TSPAN12 (tetraspanin 12)
- LAPTM4B (lysosomal protein transmembrane 4 beta)
- TFAP2B (transcription factor AP-2 beta)
- FGB (fibrinogen beta chain)
- FMR1 (fragile X messenger ribonucleoprotein 1)
- CCN2 (cellular communication network factor 2)
- BGN (biglycan)
- FOLR1 (folate receptor alpha)
- HLA-DQA1 (major histocompatibility complex, class II, DQ alpha 1)
- TSPAN3 (tetraspanin 3)
- SLC16A3 (solute carrier family 16 member 3)
- ASPH (aspartate beta-hydroxylase)
- SCGB2A1 (secretoglobin family 2A member 1)
- KMO (kynurenine 3-monooxygenase)
- RBP4 (retinol binding protein 4)
- COL3A1 (collagen type III alpha 1 chain)
- CRIP2 (cysteine rich protein 2)
- STK10 (serine/threonine kinase 10)
- PFN2 (profilin 2)
- CETN2 (centrin 2)
- CD200 (CD200 molecule)
- POSTN (periostin)
- SPEN (spen family transcriptional repressor)
- CD24 (CD24 molecule)
- SNX7 (sorting nexin 7)
- SCNN1A (sodium channel epithelial 1 subunit alpha)
- CCL20 (C-C motif chemokine ligand 20)
